Organism: Homo sapiens
Source: Enrichr library SysMyo Muscle Gene Sets
Set type: genes differentially expressed in disease samples or models against controls
Resource: http://sys-myo.rhcloud.com/

Up-regulated or higher (166):
AAR2, ABRAXAS1, AC092620.2, AKAP10, ALG9, APOD, ARHGAP32, ASTE1, BAZ2B, BCAS3, BNC2, CALCOCO1, CCDC77, CCNL2, CDIN1, CEP350, CLK4, CNOT4, CNOT6L, COPG1, CREBRF, CRIPAK, CTCF, CYP4X1, DCP1B,
DDB2, DDX52, DHPS, DMAP1, DOK5, DYM, EDRF1, EID2B, ELF2, EPG5, ERBB4, EXOSC10, EZH1, FBXO8, FGGY, FMNL2, FOXP2, G2E3, GATAD1, GSPT2, GSTM4, HCN1, HECTD4, HELZ, HMGXB4,
KHDC4, KIF13A, KLHL24, LARP4B, LRP1B, LRRK2, LYRM9, MBTD1, MCM5, MED6, MEIS1, METTL14, MIF4GD, MRPL49, MTF2, MYG1, NAXD, NCOR1, NDUFA5, NFXL1, NKAIN2, NR2C2, NRF1, PALB2, PAN2,
PBX1, PDIK1L, PGR, PHC3, PHF12, PHF3, PHIP, POT1, PPP1R3E, PRDM10, PRKCQ, PRUNE1, PSPC1, PWWP3B, RAB10, RADX, RANGRF, RBBP4, RBM5, RFX7, RGMB, RNF20, RNPC3, RP11-127B20.2, RP11-159G9.5,
RP11-486G15.2, RPRD2, RSBN1L, RSF1, SEPSECS, SFMBT1, SGCG, SH3BP5-AS1, SKAP2, SLC43A1, SLU7, SMARCAL1, SMU1, SNAP29, SNRNP200, SNW1, SP4, SPCS2, SSBP2, STAG1, TBP, TCEANC, TDRD6, TESK2, TMEM237,
TMEM97, TNKS, TOR1AIP1, TRAM2-AS1, TRIM33, TRMT112, TSR2, TTBK2, TTC21B, TTF1, U2SURP, UACA, UBN2, UBXN7, UCP3, USP30, USP40, UTP23, VEGFD, VPS35L, VPS72, VRK1, WDR6, WRAP73, XPC,
YIPF3, YTHDC1, YWHAE, ZC3H6, ZFP1, ZFYVE26, ZNF100, ZNF133, ZNF148, ZNF225, ZNF251, ZNF45, ZNF519, ZNF638, ZNF7, ZNF791

Gene set: MGS637 Human skel musc 20wk resistance training age40to60y v age20to30y GSE47881
Study: GSE47881
